Organism: Homo sapiens
Source: Enrichr library LINCS L1000 Chem Pert
Set type: genes differentially expressed after treatment with a drug or compound
Resource: https://clue.io/

Up-regulated or higher (93):
- KRT12 (keratin 12)
- CEP104 (centrosomal protein 104)
- ZNF79 (zinc finger protein 79)
- ZNHIT2 (zinc finger HIT-type containing 2)
- RIMS2 (regulating synaptic membrane exocytosis 2)
- EDA2R (ectodysplasin A2 receptor)
- BTG1 (BTG anti-proliferation factor 1)
- PLSCR2 (phospholipid scramblase 2)
- ZNHIT6 (zinc finger HIT-type containing 6)
- POLR3F (RNA polymerase III subunit F)
- PLSCR4 (phospholipid scramblase 4)
- MAP2K2 (mitogen-activated protein kinase kinase 2)
- CCZ1 (CCZ1 vacuolar protein trafficking and biogenesis associated)
- NQO2 (N-ribosyldihydronicotinamide:quinone dehydrogenase 2)
- BDH2 (3-hydroxybutyrate dehydrogenase 2)
- SQLE (squalene epoxidase)
- MTMR7 (myotubularin related protein 7)
- CBLB (Cbl proto-oncogene B)
- KHK (ketohexokinase)
- AFF1 (ALF transcription elongation factor 1)
- CUL9 (cullin 9)
- CCT8L2 (chaperonin containing TCP1 subunit 8 like 2)
- SSTR3 (somatostatin receptor 3)
- CACNA1I (calcium voltage-gated channel subunit alpha1 I)
- CLEC1B (C-type lectin domain family 1 member B)
- ERBB3 (erb-b2 receptor tyrosine kinase 3)
- MEIS3P1 (Meis homeobox 3 pseudogene 1)
- ALDH9A1 (aldehyde dehydrogenase 9 family member A1)
- RREB1 (ras responsive element binding protein 1)
- ZSCAN16 (zinc finger and SCAN domain containing 16)
- RPL31 (ribosomal protein L31)
- PODXL (podocalyxin like)
- BMP2K (BMP2 inducible kinase)
- KRT31 (keratin 31)
- H2BC8 (H2B clustered histone 8)
- WNT7A (Wnt family member 7A)
- H3C12 (H3 clustered histone 12)
- SASH3 (SAM and SH3 domain containing 3)
- DICER1 (dicer 1, ribonuclease III)
- SERPINB3 (serpin family B member 3)
- SLC30A10 (solute carrier family 30 member 10)
- SRPK3 (SRSF protein kinase 3)
- PRX (periaxin)
- SLC38A6 (solute carrier family 38 member 6)
- TRAF5 (TNF receptor associated factor 5)
- IFT74 (intraflagellar transport 74)
- ZSCAN12 (zinc finger and SCAN domain containing 12)
- ASGR2 (asialoglycoprotein receptor 2)
- RFX1 (regulatory factor X1)
- PRPSAP2 (phosphoribosyl pyrophosphate synthetase associated protein 2)
- ZNF783 (zinc finger protein 783)
- NBR1 (NBR1 autophagy cargo receptor)
- CREG1 (cellular repressor of E1A stimulated genes 1)
- NCR3 (natural cytotoxicity triggering receptor 3)
- ANAPC13 (anaphase promoting complex subunit 13)
- ATP2B2 (ATPase plasma membrane Ca2+ transporting 2)
- IDH2 (isocitrate dehydrogenase (NADP(+)) 2)
- DCAF11 (DDB1 and CUL4 associated factor 11)
- DERA (deoxyribose-phosphate aldolase)
- COL11A1 (collagen type XI alpha 1 chain)
- WSB2 (WD repeat and SOCS box containing 2)
- SLC29A1 (solute carrier family 29 member 1 (Augustine blood group))
- AP1M2 (adaptor related protein complex 1 subunit mu 2)
- SPPL2B (signal peptide peptidase like 2B)
- PPIA (peptidylprolyl isomerase A)
- PPFIBP2 (PPFIB scaffold protein 2)
- MT1G (metallothionein 1G)
- ATXN10 (ataxin 10)
- PLXDC1 (plexin domain containing 1)
- DAXX (death domain associated protein)
- KAT8 (lysine acetyltransferase 8)
- CYP3A43 (cytochrome P450 family 3 subfamily A member 43)
- NENF (neudesin neurotrophic factor)
- TAOK2 (TAO kinase 2)
- SNAPC3 (small nuclear RNA activating complex polypeptide 3)
- NR0B1 (nuclear receptor subfamily 0 group B member 1)
- RPL18 (ribosomal protein L18)
- DDX4 (DEAD-box helicase 4)
- RENBP (renin binding protein)
- ALPG (alkaline phosphatase, germ cell)
- LOC145678
- SLC38A7 (solute carrier family 38 member 7)
- SLC3A2 (solute carrier family 3 member 2)
- BRCA2 (BRCA2 DNA repair associated)
- RGS5 (regulator of G protein signaling 5)
- RFPL2 (ret finger protein like 2)
- PLXNA1 (plexin A1)
- PKLR (pyruvate kinase L/R)
- ANKRA2 (ankyrin repeat family A member 2)
- BNIP3 (BCL2 interacting protein 3)
- RPA1 (replication protein A1)
- CDH4 (cadherin 4)
- ALDOA (aldolase, fructose-bisphosphate A)

Down-regulated or lower (86):
ACTC1 ADAM10 ADAMTS9 AGL AKIRIN2-AS1 AKR1C1 ALDH1A3 ALDH7A1 ALOXE3 ANGPT1 ANK2 AOAH APOE ARTN ASCL1 ASGR1 ASS1 ATN1 ATP2A2 ATP5PO ATP6V1F ATP9B B3GNT3 BECN1 BLM
BNC2 BTNL3 C1orf21 CA14 CA6 CACNA1G CACYBP CALCOCO1 CALM3 CASC3 CCL18 CDKN1A CENPS CHERP CNPY2 CNTN2 COL8A1 CORO1A CRB1 CTRB2 DHRS2 DLGAP1 DPF2 DPYD DRAP1
DSG2 DTNA EIF2B3 EIF4A1 EIF5B ETS2 FAM120A FAM131B FAM184A FBXL6 FUBP1 GATA3 GFI1 GUCY1B1 HAVCR1 INF2 LINC00588 NAXD NOP14-AS1 NPC1 NRG1 NUP133 PCLAF PIK3C2B PPP2R3C
PSD3 PSMC6 SKIC2 SMNDC1 TP53BP2 TUBB6 VPS26C ZNF132 ZNF821 ZNF83 ZNF862

Gene list: CPC015 PHH 24H-le 135-10.0
